Organism: Homo sapiens
Source: DSigDB
Evidence: expression signature from Connectivity Map microarrays

Up in HL60 cells (1):
HMGCS1

Up in MCF7 cells (16):
- BHLHE40 (basic helix-loop-helix family member e40)
- CCNG2 (cyclin G2)
- DDIT4 (DNA damage inducible transcript 4)
- DUSP4 (dual specificity phosphatase 4)
- EGR3 (early growth response 3)
- GDF15 (growth differentiation factor 15)
- HMGCR (3-hydroxy-3-methylglutaryl-CoA reductase)
- HMGCS1 (3-hydroxy-3-methylglutaryl-CoA synthase 1)
- INSIG1 (insulin induced gene 1)
- LPIN1 (lipin 1)
- MSMO1 (methylsterol monooxygenase 1)
- MVD (mevalonate diphosphate decarboxylase)
- SLC2A6 (solute carrier family 2 member 6)
- SLC7A11 (solute carrier family 7 member 11)
- SQLE (squalene epoxidase)
- WIPI1 (WD repeat domain, phosphoinositide interacting 1)

Up in PC3 cells (3):
AMIGO2 INSIG1 SERPINE1

Compound: nortriptyline
